Set: Enflurane
Species: Homo sapiens
Database: Enrichr library LINCS L1000 Chem Pert Consensus Sigs
Set type: genes differentially expressed after treatment with a drug or compound
Resource: https://maayanlab.cloud/sigcom-lincs/#/Download

Up-regulated or higher (244):
AAGAB, ABCF2, ABCF3, ABCG2, ABLIM1, ACAT2, ACOT7, ACSL3, AK4, AKAP7, ALDH1A1, ALDH5A1, ALDOB, AMZ2, ANPEP, APOB, ARPP19, ASNS, ASRGL1, ATP11B, ATP6V0E2, BAMBI, BBOX1, BCR, BIK,
BSCL2, BTG3, BUD23, CACNA1A, CAND1, CASP2, CCL20, CD69, CENPE, CETN2, CFB, CFLAR, CHEK2, CHI3L1, CHI3L2, CHN1, CHP1, CHST1, CHST11, CKS1B, COG7, COL1A1, COL2A1, COL3A1, COL5A1,
COL5A2, COL6A3, COPZ1, CORO1A, COTL1, COXFA4L2, CRABP2, CREB1, CRIP2, CSGALNACT1, CSRP1, CTSB, CYP20A1, CYP3A4, CYP4A11, CYP51A1, DCXR, DEPTOR, DIO1, DIO2, DMTF1, DRG1, DUSP2, E2F2, EAPP,
EFR3A, EIF3M, ENO2, EPPK1, ERMP1, EVL, FABP1, FAM234B, FAM8A1, FBP1, FBXO9, FCGBP, FKBP5, FTH1, FZD6, GASK1B, GBA3, GCLC, GDE1, GJA1, GLYAT, GNA11, GNA15, GPER1, GPM6A,
GRAMD2B, GREM1, GRIA2, GSTA4, GSTM3, GTF2I, GYPC, HEBP1, HMGCR, HSPH1, ID4, IFITM2, IGFBP2, IGHMBP2, IKBKE, IL13RA2, IL32, IL6R, INPP5F, IPO13, ITGAL, ITM2A, KCNJ16, KDELR2, KDM5A,
KHK, KIF22, KLF9, KRT5, KYNU, LAPTM4B, LDAH, LDOC1, LEF1, LGALS2, LIPG, LOX, LUC7L3, MAN1C1, MAOB, MAP4K4, MAST3, MDN1, MEIS1, METRN, MGP, MSMO1, MT1E, MT1F, MT1G,
MT1X, MTMR11, NBL1, NCALD, NCAPD2, NDN, NDRG1, NFIL3, NIPAL3, NPTXR, NRXN2, NUPR1, NXN, OGN, OSMR, PBX1, PCK1, PCSK1N, PCYOX1, PDGFA, PDGFC, PDLIM1, PEG3, PIGB, PLAC8,
PLAT, PLOD1, PNPO, POLD2, POLR1C, PRKCH, PRPF39, PRR15L, PRRC1, PSMB8, PSMD10, PUF60, RCAN1, REG1A, RNF139, RNF167, SCARB2, SCD, SCPEP1, SERPINH1, SFRP1, SH3YL1, SHMT2, SI, SLC10A2,
SLC1A1, SLC1A3, SLC30A1, SLC35A3, SLC38A1, SLC44A4, SLC4A4, SLC5A1, SLC5A6, SLC6A8, SNRPD3, SNX10, SPARCL1, SQLE, SRC, SRPRB, SSBP2, STOM, SULT1A1, TATDN2, TES, TKTL1, TMEM106B, TMEM47, TNC,
TPO, TRPS1, TSPAN4, TSPAN5, TXNDC9, UBE2C, UST, VAMP8, VLDLR, VNN1, VTCN1, WDR43, WT1, XPO7, XPOT, YIPF5, ZKSCAN1, ZMAT3, ZNF430

Down-regulated or lower (245):
ABCC3, ABHD3, ABHD4, ACTA1, ADGRE5, ADGRF5, ADGRG2, ADH1B, AKR1C3, ANKRD10, ANXA3, ARHGEF2, ARHGEF40, ARMCX2, ATP1B3, ATP8A1, AZGP1, BAX, BCAR3, BCL2L1, BMP2, BTG2, C4BPA, CACNA2D2, CARD10,
CAVIN3, CCDC92, CCL2, CCN3, CD40, CD55, CD63, CD99, CDA, CDC20, CDV3, CEACAM6, CENPU, CEP57, CFTR, CLIC5, CPA3, CPT1A, CRELD2, CST1, CTNNAL1, CTNND1, CXCL12, CXCL14, CXCL2,
CXCL5, CXCL8, CYB5R2, CYBA, DDHD2, DDX21, DHRS7, DIPK1A, DKK1, DKK3, DLC1, DLD, DMAC2L, DNAAF2, DNAJC6, DNMT3A, DOCK4, DPYSL2, DSC2, ELK3, ERG, ETS1, F3, FAM110B, FGG,
FGL1, FKBP11, FKBP3, GAB2, GAS2, GCH1, GNAI1, GNAS, GNG11, GPX2, GRK5, GULP1, HBB, HCK, HEBP2, HOXB6, HP, HS3ST2, ID1, ID2, IER5, IKZF1, IRF1, IRS2, ISL1,
JCHAIN, KCNJ2, KDM5B, KIF13B, KLF2, KLF5, KNTC1, LEFTY1, LEPR, LGALS3, LIMCH1, LPAR1, LPL, LY6D, LY75, MAB21L1, MAFG, MAGEA12, MAGEA3, MAGEA6, MARCKS, MCM5, MDFIC, MEOX2, MET,
MFAP2, MGLL, MINDY1, MKNK2, MLPH, MOCOS, MS4A1, MSX1, MUC5B, MXRA8, MYBPC1, NAMPT, NCOR2, NDUFS6, NISCH, NMU, NPRL2, NRN1, NSD2, NUAK1, PCDH17, PCDH9, PCLAF, PERP, PFKFB3,
PHLDA1, PHOX2B, PHYH, PID1, PIEZO2, PKP2, PLCG2, PLEKHM1, PLIN2, PON2, POPDC3, POU2AF1, PPIF, PPP3CA, PRKCB, PXMP2, PYGB, RAB38, RASGRP3, RBM26, RFTN1, RGL1, RGS3, RNASE1, RPP38,
RPS4Y1, RRS1, RTN1, S100A4, S100P, SCAND1, SCGB1A1, SDC1, SERPINB1, SERPINB5, SFTPA2, SFTPB, SFTPC, SH3BP4, SIX1, SLC39A8, SLC75A1, SLC7A1, SLIT2, SLPI, SMAD7, SMARCA1, SNCA, SNX7, SORBS3,
SOS2, SPP1, SPRED2, ST6GALNAC5, STK39, STUB1, SV2C, TACSTD2, TARP, TBX2, TBX3, TBXAS1, TCEAL9, TCIRG1, TENT4A, TESC, TESMIN, TFF1, TFF3, TFPI, TFPI2, TGFB1I1, TGM2, THBD, TIMP3,
TIPARP, TMEM176A, TMEM176B, TNFRSF10B, TNNC1, TOX3, TP53I3, TRAF5, TSPAN6, TSPAN8, TUBB2B, TWIST1, TYMS, TYRP1, UCP2, VSNL1, WASHC4, WDR13, ZBTB20, ZMIZ1
